# CPC006 SW620 6H-azd8055-10.0

Organism: Homo sapiens
Source: Enrichr library LINCS L1000 Chem Pert
Set type: genes differentially expressed after treatment with a drug or compound
Resource: https://clue.io/

Up-regulated or higher (58):
- AAMDC (adipogenesis associated Mth938 domain containing)
- AGK (acylglycerol kinase)
- ANGPT2 (angiopoietin 2)
- AP1S1 (adaptor related protein complex 1 subunit sigma 1)
- APBB1 (amyloid beta precursor protein binding family B member 1)
- ASAP2 (ArfGAP with SH3 domain, ankyrin repeat and PH domain 2)
- ASF1B (anti-silencing function 1B histone chaperone)
- ATF2 (activating transcription factor 2)
- ATP6AP2 (ATPase H+ transporting accessory protein 2)
- BBS4 (Bardet-Biedl syndrome 4)
- BPESC1 (blepharophimosis, epicanthus inversus and ptosis candidate 1)
- CACNG4 (calcium voltage-gated channel auxiliary subunit gamma 4)
- CACNG5 (calcium voltage-gated channel auxiliary subunit gamma 5)
- CALU (calumenin)
- CAPN10 (calpain 10)
- CAPN9 (calpain 9)
- CASP6 (caspase 6)
- CCL25 (C-C motif chemokine ligand 25)
- CCND2 (cyclin D2)
- CCT2 (chaperonin containing TCP1 subunit 2)
- CD3E (CD3 epsilon subunit of T-cell receptor complex)
- CDK1 (cyclin dependent kinase 1)
- CDX1 (caudal type homeobox 1)
- CEBPD (CCAAT enhancer binding protein delta)
- CHRDL1 (chordin like 1)
- CLDN18 (claudin 18)
- CLIP1 (CAP-Gly domain containing linker protein 1)
- COL1A2 (collagen type I alpha 2 chain)
- DKK3 (dickkopf Wnt signaling pathway inhibitor 3)
- DUSP22 (dual specificity phosphatase 22)
- ELAC2 (elaC ribonuclease Z 2)
- ERO1B (endoplasmic reticulum oxidoreductase 1 beta)
- ETV2 (ETS variant transcription factor 2)
- FOXM1 (forkhead box M1)
- HCCS (holocytochrome c synthase)
- HK1 (hexokinase 1)
- HNRNPA3 (heterogeneous nuclear ribonucleoprotein A3)
- IFRD1 (interferon related developmental regulator 1)
- IGFALS (insulin like growth factor binding protein acid labile subunit)
- IL22RA1 (interleukin 22 receptor subunit alpha 1)
- ITGA4 (integrin subunit alpha 4)
- JPT2 (Jupiter microtubule associated homolog 2)
- KLHL26 (kelch like family member 26)
- KNG1 (kininogen 1)
- LEPR (leptin receptor)
- NR0B1 (nuclear receptor subfamily 0 group B member 1)
- NR0B2 (nuclear receptor subfamily 0 group B member 2)
- PRG4 (proteoglycan 4)
- PSMA7 (proteasome 20S subunit alpha 7)
- RABEPK (Rab9 effector protein with kelch motifs)
- RTN3 (reticulon 3)
- SUGCT (succinyl-CoA:glutarate-CoA transferase)
- TLCD3A (TLC domain containing 3A)
- UBR5 (ubiquitin protein ligase E3 component n-recognin 5)
- ULK2 (unc-51 like autophagy activating kinase 2)
- VCL (vinculin)
- ZWILCH (zwilch kinetochore protein)
- ZWINT (ZW10 interacting kinetochore protein)

Down-regulated or lower (70):
APLNR, IGFBP2, WDR26, BEND5, ZNF586, KNOP1, ATP5MG, IGHM, MACF1, GPAA1, SGF29, EDAR, CLSTN1, IKBKE, NOP14-AS1, AMZ2, CD320, EXOSC5, CHI3L1, CALU, ABHD2, NALF2, CAPNS1, HLA-DRB6, C6orf62,
SESN1, CASP2, BMP1, EED, TIMM22, ADH5, IGFBP1, HMGCR, CDK4, SPDL1, FEZ2, HNRNPL, GFI1B, NTRK2, TMEM258, ATXN1, ABCC6, CRB1, PFKL, CDC6, CAPRIN1, CIB2, DAXX, OXCT1, FOXN1,
BZW1, HSPH1, DEPDC5, MELK, PDIA6, FHL2, RETREG2, KLHL21, CSF2RA, CREBBP, CD84, EID1, GRM2, ETF1, GPX7, ABCC8, NUP188, SLC35F6, DNPH1, EFCAB14
